Gene list: BRL 54443
Species: Homo sapiens
Database: Harmonizome dataset DeepCoverMOA Drug Mechanisms of Action
Link: https://pubchem.ncbi.nlm.nih.gov/compound/2438
Set type: drug perturbation
Association: gene-small molecule associations by differential expression of gene following small molecule perturbation
Measurement: protein expression by mass spectrometry

High expression (100):
- PTPN18 (protein tyrosine phosphatase non-receptor type 18)
- SPTA1 (spectrin alpha, erythrocytic 1)
- KMT2B (lysine methyltransferase 2B)
- NR1D2 (nuclear receptor subfamily 1 group D member 2)
- SMO (smoothened, frizzled class receptor)
- TRIM29 (tripartite motif containing 29)
- THAP9 (THAP domain containing 9)
- HMCN1 (hemicentin 1)
- ZNF469 (zinc finger protein 469)
- ZSCAN26 (zinc finger and SCAN domain containing 26)
- CPN1 (carboxypeptidase N subunit 1)
- LYST (lysosomal trafficking regulator)
- CCDC73 (coiled-coil domain containing 73)
- MOSPD3 (motile sperm domain containing 3)
- MAN2A2 (mannosidase alpha class 2A member 2)
- PGAP4 (post-GPI attachment to proteins GalNAc transferase 4)
- SLC41A3 (solute carrier family 41 member 3)
- CYBA (cytochrome b-245 alpha chain)
- GVINP1 (GTPase, very large interferon inducible pseudogene 1)
- SLC2A3 (solute carrier family 2 member 3)
- CEP63 (centrosomal protein 63)
- SLC35F3 (solute carrier family 35 member F3)
- WTIP (WT1 interacting protein)
- BBS1 (Bardet-Biedl syndrome 1)
- ADCK1 (aarF domain containing kinase 1)
- ZBTB4 (zinc finger and BTB domain containing 4)
- SAMTOR (S-adenosylmethionine sensor upstream of mTORC1)
- RARA (retinoic acid receptor alpha)
- SEMA3C (semaphorin 3C)
- XRCC5 (X-ray repair cross complementing 5)
- ARHGAP22 (Rho GTPase activating protein 22)
- WNK2 (WNK lysine deficient protein kinase 2)
- NUDT8 (nudix hydrolase 8)
- TMCC3 (transmembrane and coiled-coil domain family 3)
- CELSR2 (cadherin EGF LAG seven-pass G-type receptor 2)
- FGF2 (fibroblast growth factor 2)
- PDZD11 (PDZ domain containing 11)
- SCMH1 (Scm polycomb group protein homolog 1)
- SYDE2 (synapse defective Rho GTPase homolog 2)
- MDK (midkine)
- CCSER2 (coiled-coil serine rich protein 2)
- DNAL4 (dynein axonemal light chain 4)
- ZNF268 (zinc finger protein 268)
- DDN (dendrin)
- BAHCC1 (BAH domain and coiled-coil containing 1)
- SUFU (SUFU negative regulator of hedgehog signaling)
- TTN (titin)
- KDM5B (lysine demethylase 5B)
- ZNF775 (zinc finger protein 775)
- ERCC6 (ERCC excision repair 6, chromatin remodeling factor)
- IER3IP1 (immediate early response 3 interacting protein 1)
- ERAP1 (endoplasmic reticulum aminopeptidase 1)
- PPP1R26 (protein phosphatase 1 regulatory subunit 26)
- NUDT7 (nudix hydrolase 7)
- AMPD1 (adenosine monophosphate deaminase 1)
- PDGFC (platelet derived growth factor C)
- DPY30 (dpy-30 histone methyltransferase complex regulatory subunit)
- PWWP3A (PWWP domain containing 3A, DNA repair factor)
- CEP128 (centrosomal protein 128)
- AXL (AXL receptor tyrosine kinase)
- ZNF107 (zinc finger protein 107)
- GPANK1 (G-patch domain and ankyrin repeats 1)
- TIGD5 (tigger transposable element derived 5)
- ZNF397 (zinc finger protein 397)
- RUNDC1 (RUN domain containing 1)
- FGFBP1 (fibroblast growth factor binding protein 1)
- RNF130 (ring finger protein 130)
- MCOLN3 (mucolipin TRP cation channel 3)
- SUGCT (succinyl-CoA:glutarate-CoA transferase)
- HHEX (hematopoietically expressed homeobox)
- ZCCHC10 (zinc finger CCHC-type containing 10)
- FGB (fibrinogen beta chain)
- BET1L (Bet1 golgi vesicular membrane trafficking protein like)
- WDR41 (WD repeat domain 41)
- CEP85L (centrosomal protein 85L)
- TAF4B (TATA-box binding protein associated factor 4b)
- UBL7 (ubiquitin like 7)
- PET117 (PET117 cytochrome c oxidase chaperone)
- ZHX3 (zinc fingers and homeoboxes 3)
- SF1 (splicing factor 1)
- SLC66A2 (solute carrier family 66 member 2)
- MARK4 (microtubule affinity regulating kinase 4)
- HYAL2 (hyaluronidase 2)
- DALRD3 (DALR anticodon binding domain containing 3)
- BAIAP2 (BAR/IMD domain containing adaptor protein 2)
- EPHB3 (EPH receptor B3)
- GAS2L1 (growth arrest specific 2 like 1)
- CDKN1C (cyclin dependent kinase inhibitor 1C)
- F3 (coagulation factor III, tissue factor)
- ARHGEF28 (Rho guanine nucleotide exchange factor 28)
- TNFRSF12A (TNF receptor superfamily member 12A)
- LRP10 (LDL receptor related protein 10)
- CERCAM (cerebral endothelial cell adhesion molecule)
- SLC35A5 (solute carrier family 35 member A5)
- ITPRIPL1 (ITPRIP like 1)
- HEXIM2 (HEXIM P-TEFb complex subunit 2)
- TSLIG3C (tRNA splicing ligase complex subunit 3C)
- MIGA2 (mitoguardin 2)
- KLHL18 (kelch like family member 18)
- BORCS7 (BLOC-1 related complex subunit 7)

Low expression (98):
RHBDF1, ZNF805, WDFY2, SLC41A1, ZNF430, CELSR3, ZXDC, DOLK, ZNRF1, SBSN, PITPNM1, SHC4, MBOAT2, CHST7, ZGRF1, ARFGEF3, PTGES, TGDS, MYH7B, FAM110C, ADAM22, DDIT4, NACC2, SEZ6L2, FBXL3,
TSKU, EPDR1, SARDH, ZNF302, TACSTD2, ZNF600, TRO, MR1, CENPP, TNNC2, ZNF777, SLC35B1, ARG2, ZC3H6, ABCB4, APOBEC3F, PML, TFPI, COA6, ZDHHC3, DNAJC30, ABHD4, SLC25A46, IFI30, S100A3,
KLHL25, ALKBH5, ROBO3, DDX3Y, PDLIM3, DYNLT3, POP5, GPD1, HSPA14, SLC43A2, CDKN1B, CCDC158, LYSMD1, SLC49A4, FUBP1, CEP104, CAMK1, SVBP, FAM89A, CGNL1, RUFY3, TMEM59, CCN2, GON7, JAG2,
ZNF594, CTSV, CLK4, HIVEP2, NTSR1, CNTNAP1, MMP14, ZNF263, SLC16A6, ZSCAN5A, BMP4, TMEM98, COX11, CHCHD4, ALDOA, AEBP2, ELMO1, ABHD17B, ANKRD16, MRPL42, CST6, GLI2, KDELR2
